CRCGN016_MCF10A.WT.HP_24H:M07
Homo sapiens, Harmonizome dataset Carcinogenome Chemical Perturbation Carcinogenicity Signatures

beta testosterone 99.3 um perturbation at 24 h in MCF10A.WT.HP (Carcinogenome)

Set type: small molecule perturbation
Association: gene-small molecule perturbation associations by differential expression of gene following small molecule perturbation
Measurement: gene expression by L1000 assay

Increased expression (61):
UBQLN2 AGR2 CNPY3 ZW10 SUV39H1 HBA1 ADGRE5 MAP7 IGF2BP2 SLC75A1 MSRA CDH11 RPN1 STX1A FAIM FYN SPRY4 CNRIP1 NT5E SERPINE1 UCKL1 TPD52L2 DUSP4 HMGA2 UGDH
MRPS10 HAS2 YIPF3 DUSP6 BFSP1 SLC25A14 CTRC GRM4 BCORL1 ANKRD11 ID2 TIMM22 ST6GALNAC2 RAB40B GRB10 HBEGF SKIC2 ITGA2 SMAD3 GRAMD4 SQOR CDCP1 TUBB6 DNAAF11 SMPD4
ARHGAP5 PRKCQ GABRB2 MOK PSD3 RIPOR1 KRT19 FES CTC1 IL3RA GNAI1

Decreased expression (55):
- HMG20B (high mobility group 20B)
- MSMO1 (methylsterol monooxygenase 1)
- HEATR1 (HEAT repeat containing 1)
- SGK1 (serum/glucocorticoid regulated kinase 1)
- ARID4B (AT-rich interaction domain 4B)
- ZDHHC6 (zDHHC palmitoyltransferase 6)
- TRAPPC3 (trafficking protein particle complex subunit 3)
- TSC22D3 (TSC22 domain family member 3)
- CCNB1 (cyclin B1)
- NFKBIA (NFKB inhibitor alpha)
- NR2F6 (nuclear receptor subfamily 2 group F member 6)
- LDHD (lactate dehydrogenase D)
- HSPA8 (heat shock protein family A (Hsp70) member 8)
- GDF15 (growth differentiation factor 15)
- DNAJA3 (DnaJ heat shock protein family (Hsp40) member A3)
- CDPF1 (cysteine rich DPF motif domain containing 1)
- BASP1 (brain abundant membrane attached signal protein 1)
- PRR15L (proline rich 15 like)
- HAX1 (HCLS1 associated protein X-1)
- PCCB (propionyl-CoA carboxylase subunit beta)
- IDH1 (isocitrate dehydrogenase (NADP(+)) 1)
- FHIT (fragile histidine triad diadenosine triphosphatase)
- MLYCD (malonyl-CoA decarboxylase)
- ADRB2 (adrenoceptor beta 2)
- HMGCS1 (3-hydroxy-3-methylglutaryl-CoA synthase 1)
- MRPL34 (mitochondrial ribosomal protein L34)
- CREG1 (cellular repressor of E1A stimulated genes 1)
- INSIG1 (insulin induced gene 1)
- HSPBAP1 (HSPB1 associated protein 1)
- NPL (N-acetylneuraminate pyruvate lyase)
- ZMYM4 (zinc finger MYM-type containing 4)
- AKR1B1 (aldo-keto reductase family 1 member B)
- EGLN2 (egl-9 family hypoxia inducible factor 2)
- MPC2 (mitochondrial pyruvate carrier 2)
- FOS (Fos proto-oncogene, AP-1 transcription factor subunit)
- TRIM37 (tripartite motif containing 37)
- TLK2 (tousled like kinase 2)
- MT1X (metallothionein 1X)
- ATG4A (autophagy related 4A cysteine peptidase)
- CDC42SE1 (CDC42 small effector 1)
- TMEM259 (transmembrane protein 259)
- GDE1 (glycerophosphodiester phosphodiesterase 1)
- CYB561D2 (cytochrome b561 family member D2)
- NCOA4 (nuclear receptor coactivator 4)
- MSL1 (MSL complex subunit 1)
- ECH1 (enoyl-CoA hydratase 1)
- MTNAP1 (mitochondrial nucleoid associated protein 1)
- MRPL49 (mitochondrial ribosomal protein L49)
- MRPS7 (mitochondrial ribosomal protein S7)
- SLC8B1 (solute carrier family 8 member B1)
- TIMM17B (translocase of inner mitochondrial membrane 17B)
- MECR (mitochondrial trans-2-enoyl-CoA reductase)
- MDH1 (malate dehydrogenase 1)
- VPS26A (VPS26 retromer complex component A)
- BABAM1 (BRISC and BRCA1 A complex member 1)
